Organism: Homo sapiens
Source: Enrichr library RummaGEO DrugPerturbations 2025
Set type: genes differentially expressed after treatment with a drug or compound
Resource: https://rummageo.com/

Up-regulated or higher (933):
KLF4, EML3, ZNF26, DEF8, SUN2, GGT5, MICALL2, CYRIA, APH1B, IL4R, LGALS8, SPACA6, CSF3R, ANO7, NLRP1, BTG1, CD37, H2AC6, KLF13, IL16, ORAI2, FLNA, JPH2, ZNF808, HHIPL1,
DACT3, PARVG, JUP, PPM1F, FZD2, ZNF296, TRIM7, COL9A2, ZNF226, SNN, CD44, COA5, JAML, ARHGAP30, SLC2A1, LPCAT2, CPNE1, ADGRA2, RTL6, SCN4B, NHSL2, VMAC, N4BP2L2, NCKAP5L, HDIP1,
RAP1GAP2, ING4, VASH1, ZMAT3, KCNQ1, RELT, STOX2, MPZL3, MYO6, ZER1, RNF146, DYNLT3, YPEL4, BIN2, L1CAM, ALDH3B1, CMTM3, YPEL2, FAM20C, ZNF596, ARL4C, MYLIP, NME8, CCL23, MYL5,
IDUA, CLN3, ZFYVE28, COL24A1, CES4A, FCHSD1, SLC26A8, RGS14, NXPE3, GRIN3B, STK4, SLC8B1, VIT, FIBCD1, SLC37A2, FLT3, ADAMTS10, MMP17, MAN2A2, CD163L1, TBC1D8, NFAM1, UBE2L6, PSTPIP2, MASP2,
TLR8, SEPTIN6, LINGO3, FUCA1, RAB32, GARIN1A, SIPA1, GSTM4, MTARC1, THBS4, RNF130, DPEP2, HTRA3, NCALD, ZFP36L2, PINLYP, PLEKHM2, PNKD, MEIS3, MSI2, VAMP2, PFKFB3, SEMA6B, CHST2, FCGR3B,
PROC, LRFN1, VWA2, CX3CR1, PHACTR1, CAPN2, DENND5A, ZNF440, TNFRSF1B, ENDOV, ZNF836, TRIM8, CACNA2D3, CLSTN3, PNISR, STING1, KLHL30, CFP, PALM, AMPD3, ATP6AP1, CD4, ANGPTL6, CLN8, PRMT2IP,
ACSF2, PLCD3, GPR162, BCL6, TBC1D14, NFKBIA, KIAA0513, ADRB2, CACFD1, SARDH, RPS6KA4, LY6D, GCNT1, MEI1, LRRC27, ZACN, HLA-DRB1, GPR65, PADI2, NRBP2, FGD2, MSRB1, NEUROG3, IGFLR1, ZNF862,
SNX20, LRG1, CD86, TNK2, CFLAR, ITGAL, PRKCE, TIPARP, RAB31, RAB4A, LILRB1, IL13RA1, GPR35, SLC7A11, ABCC2, TTYH2, ADGRE1, NDRG1, ZNF33B, RAB40B, GGT7, TMEM63C, EEF2, FOS, JAK2,
PLXND1, SLC16A5, GAGE1, SLCO3A1, TNFAIP2, SLC35E2B, TBR1, CES3, ZNF589, IFI16, ADA, LYRM9, SFXN5, APOBEC3G, PRR33, MTERF4, SLC24A4, CYBRD1, EPX, DUSP22, PLEKHO1, SEMA4A, ADCY7, PARP15, IGLL5,
ERV3-1, IGFALS, HPD, MOB3C, VILL, NTNG2, NEK8, TTC9, SLC45A4, MANBA, TMOD2, NDST1, MPPE1, COL1A1, CADPS, SIGLEC14, MARCHF2, ITGAX, STK10, ATG16L2, MGLL, ETS2, NPAS1, PNPLA7, SIGLEC6,
SOCS2, GZMH, PCYOX1, HLA-DPA1, STX16, EBF3, IQSEC2, GPR183, PPP1R15A, SH3BP4, LILRB4, PLCG2, MEFV, OPTN, GAA, PHLDA3, SHISA9, ZNF875, C2orf81, GRINA, RBM47, BEND6, DZIP1, NISCH, SHROOM2,
SEPSECS, IL10RA, ZDHHC7, ZNF251, KRABD2, LASP1NB, LAMP1, CLASP2, AGXT, PLD4, FAM228B, HGFAC, ZNF548, CTBS, CD101, GSTM2, CLSTN1, TMEM121B, JAZF1, ENGASE, ASCL2, GDPD5, NUDT16, SMPD3, NBEAL2,
CHPF2, LRP5, CLIP2, ZNF276, CARD9, PPP1R9B, ASAH1, SLC37A3, ARPC4-TTLL3, ORMDL1, SLC2A6, CCDC149, ARRB1, YPEL3, ATXN7L1, RCAN3, DNAJB13, GTF2IRD2B, LRRC25, FCGR2B, ZFTA, C9orf72, LPIN3, ZNF546, CSF2RA,
FBXO16, MVP, GLIPR1, CST3, UBA7, AIFM2, KCTD11, CD36, IL5RA, EPHX1, KCTD17, ANKRA2, HOXA5, PGPEP1, NME3, ABHD8, SLC43A2, ZNF846, LGALS3, PEDS1, ALDH2, RIN3, PNPLA2, PRMT2, ARSD,
YOD1, TMEM175, NYNRIN, KIFC2, PTPN2, BNIP3L, F13A1, CRYL1, RASGRP4, OTULINL, ISG20, LAPTM5, FCGRT, ACOT9, ARHGEF40, CHST13, ABCA7, CRISPLD2, PHAF1, ZDHHC21, PTGER4, TBC1D13, PIK3R6, TRIM73, HSF4,
CAPN3, SYCP2L, SMAD3, SH3BP5, SH2D3C, CDK18, FAM234A, MDM4, CILP, TNFSF13B, TMT1A, SMIM10, FAM120AOS, CEACAM4, ZNF701, SNX15, SIAE, CD84, SPECC1, TIAM1, RSPO1, BARX1, HLA-DRB3, ZBTB22, PGAP3,
PCYOX1L, NIPSNAP1, C12orf76, GNG7, NUAK2, GPCPD1, ST8SIA6, HACD4, PRKAR2B, COX19, PRX, WIPI1, ARL10, PHYKPL, C1orf115, SLC4A8, GPR20, MYOM1, NMT2, AS3MT, MPZL1, FURIN, MIMS2, AXIN1, ANPEP,
ACP3, DHRS12, GAS7, TBC1D17, LPAR5, TOM1L2, GZMB, SBSN, EFHC1, ZNF117, GAS6, TMEM150B, NBPF14, ZBTB47, NAAA, ABCD1, LHFPL2, PLXDC2, EXOC3, VIM, ZNF155, APOBR, TRAPPC6A, SLITRK4, CYP2W1,
SGSH, FBXL8, MYBPHL, ZNF814, ATP2A1, BMP4, PLD2, NFKBIZ, ROGDI, CTSK, XPC, PLCB2, IRF2BP2, PTGIR, SLC48A1, PLD3, ITPK1, AGRN, PITPNM1, EEPD1, USP48, DTX4, ZBED1, ABHD15, ZNF611,
DPYSL3, SPATC1, ARHGAP27, QPRT, METTL9, PLEKHH3, MOAP1, MAP3K12, FCGR2C, RASA3, MS4A4E, FAM110B, FGD3, NIT1, STXBP1, RTL5, ST8SIA5, ARAP3, IFI30, RNF125, PTAFR, YIPF2, SLC12A7, MAGEF1, THBS3,
CDS2, IRF5, DIRAS1, ZNF83, RASSF4, P2RY6, SOX13, CTSD, MXD4, FMO5, SENP6, ZNF529, C1QTNF6, CXCR4, AGK, C11orf21, GGA2, NCBP3, ZNF610, DNASE2, MAP4K2, ANKRD36B, IL12RB1, TADA2B, APOBEC2,
HAAO, SEPTIN1, CIITA, ANXA2, RBMS1, CLCN1, BCL3, FERMT3, HS6ST1, AOC1, CD9, CTSS, DOK3, NPW, MPEG1, ZNF394, MAP3K8, NPM2, COL18A1, PTGER2, TLR5, CSGALNACT1, CCDC57, TLE4, HBP1,
CCS, ATG14, CXCR2, C5AR2, MYO1E, MYO1G, KRT8, EZH1, CDRT15L2, GOLGA8M, ACCS, MYO9B, BAIAP2, LPCAT1, SLC26A7, RBM5, SYNE1, NT5DC2, MAN2B1, PNRC1, SFTPA2, DRC8, EVI2B, ARHGEF3, TIFAB,
MS4A10, DNAJC4, GIMAP1, TMEM127, ZNF334, PIWIL4, ADGRB1, MMP2, H2BC12, MPZ, RINL, LY86, TPST2, BMF, ARRB2, ORMDL3, EPHB3, DENND1C, H6PD, LILRA1, MYO15B, ST3GAL2, EVL, GSDMB, CPM,
SLC12A9, HCK, CPAMD8, VCAN, FYB1, A1BG, RNPC3, RASA4B, LIMD2, HLA-E, TOX2, TMEM80, PLPPR2, SNX18, ZNF562, CSF2RB, ANXA6, SLC27A3, VAMP1, PAQR8, SPIB, SCIMP, PECAM1, POLR2J3, S100A8,
GPR68, MMP28, CRTAP, L3HYPDH, ACAD11, LILRB2, EPB41L3, TMEM176B, SORL1, RUBCNL, LPXN, CYBB, CD68, ALOX5, TMEM176A, TPCN2, SLC2A4RG, PCP2, CES1, MTURN, ZNF783, TYROBP, MS4A6A, RHOBTB2, SCPEP1,
TLR9, FCAR, GGT1, FAM8A1, IMPDH1, C5orf63, ZNF514, TTYH1, ARMH1, OPRL1, CAMK1D, CDKL5, PLXNA3, ICAM4, MAPK8IP3, WDR27, MS4A4A, RFFL, DST, BCL2L10, PHF10, CD70, VSIR, PRKAG2, AP1G2,
SRD5A1, SELPLG, ADAP2, SIGLEC10, CCDC146, TGM5, KBTBD11, PTGDS, HECA, C19orf38, DNAAF9, AOAH, TAGLN, KIF26B, WDR81, SEZ6L2, H1-0, KCNK17, ERO1B, TXLNB, ZNF141, SERPINF1, GIPR, SAMHD1, ASB13,
SH3TC1, FBXO32, MARCO, SLC46A3, ZNF556, ACTA2, RTN4RL2, TRAF3IP3, FCGR2A, EPAS1, PRKCB, ADAMTSL4, LRRC24, ZNF385A, P2RX1, AMY2B, TSGA10, NSMF, MOGAT3, CAPSL, KLHDC1, PDLIM1, NCOA4, CTSO, H1-7,
SGK3, SEMA4C, ABTB1, JAK3, WDR45B, MAP4K1, PRDM1, FCER1G, SPARC, RASA4, VEGFB, FMC1-LUC7L2, NID1, MILR1, HOXA3, COL4A2, RCBTB2, GNB5, IL27RA, PLEKHG3, CXCL8, SIGLEC7, NPLOC4, MTHFR, BET1L,
CALCOCO1, IQCN, GM2A, KYNU, IGSF6, PRUNE2, GAB2, ITM2C, LRPAP1, ZNF211, PTPRH, SMIM14, SQSTM1, ZNF136, GSDME, SPINT2, RNASE6, GLTP, NPHP3, KLHL13, MRAS, SLC25A4, ZMAT5, SLC22A31, PCDHB8,
ZNF69, N4BP2L1, RAPGEF3, UPK3A, ABAT, MBNL2, WASHC2C, PLAGL1, OLFML3, CTSZ, LZTS1, PIK3IP1, ZNF469, PREX1, AP5B1, NATD1, KLF2, STAT6, AHRR, RIN2, KANK2, DLL1, WAS, LFNG, SHFL,
LPAR6, ARGLU1, SIRPB2, UNKL, PIK3R5, IGFBP4, SULF2, LYZ, SCUBE1, KCP, PLB1, ZBTB46, UAP1L1, PROB1, HLA-DMA, SYNGR1, THEMIS2, SH3PXD2A, SARAF, PROCR, CD302, MCHR1, ERC2, NAIP, ECHDC2,
UNC5CL, RHOU, TFAP2E, GABARAPL1, EVA1B, TNFSF13, PSCA, ADA2, ADAM8, NKD2, FAM117A, TMEM150A, SERINC2, RGS9BP, ARHGEF10L, ZKSCAN4, DBNL, ZMYM6, SLC44A2, NLRP3, GRAPL, TBC1D30, MACROH2A1, CD47, RNFT1,
ZNF559, CROCC, ITGB7, CNN2, AHNAK2, SLC25A29, CFAP92, TMEM255A, HOXA7, CCDC159, COL23A1, PXMP2, FUZ, CFAP70, PAOX, MYOF, FNBP1, NOD2, RFX8, LAMP5, IL11RA, CYP2B6, RIPK3, SORBS3, EMILIN2,
TNNT1, SLC9D1, PDLIM2, MMAB, ZNF485, GNA12, CTSG, TTLL3, FAM43A, MAP3K14, OXER1, HEXB, RAB37, RXRA, TSPAN32, ERMAP, ICAM3, METAP1D, CAPN12, NEIL1, TNS1, KLHDC8B, CREG1, RUNX3, ZNF263,
C18orf32, PCDHA6, MEGF6, ZNF773, TIMP2, CSF1R, SMYD3, RCN1, CLEC10A, CREBRF, CCDC88B, TP53INP1, TTC28, FGL2, KCNQ3, CATSPER1, HLX, GUCY2D, VAMP3, CAMKK1, CARMIL2, ZNF383, PLAAT3, STAT5A, TRIM22,
FES, CD74, TSPOAP1, CD59, OPHN1, DEMA1, CIROZ, LAMC1

Down-regulated or lower (661):
BOLA3, SRMS, DNMT1, CCNE1, HGH1, SPC24, PRPF4, SNRPB, MTBP, NUCKS1, HDAC2, TEAD4, RFWD3, PRC1, NAA40, CIP2A, SEMA3A, PPME1, TIGD2, EBNA1BP2, MND1, ARHGDIA, NUTF2, AARS1, PCDHB11,
RAB6B, HSPA4L, DPH2, GALP, IFRD2, E2F1, TXNDC17, UBE2S, NDC1, RBFA, DHCR7, RANBP1, NCAPD3, THRAP3, MZT1, DNAJC5, MRTO4, TCP1, MARS1, NELFA, SLC19A1, PUM3, MEST, TET1, BYSL,
GGH, LAPTM4B, HMGCS1, FAM174B, SURF4, TES, PTPN7, MT1G, CALR, TFDP1, ATP6V1C2, UBE2T, CENPL, DIAPH1, PRMT1, PARP1, PPP1R15B, CYCS, SREBF1, PPM1G, OGFOD1, CPXM1, CEP78, CDC25A, CSE1L,
TMEM97, YWHAH, SF3B3, TROAP, ST8SIA4, ATAD3A, RRP12, FADS2, ORC6, HMGB2, CCNE2, CCDC51, MRPL17, ETV5, CDC25B, UBE2C, DYNC2I2, FANCG, HS3ST1, CYB5B, NETO2, POGLUT3, NUP62, RMI1, NRROS,
CASP8AP2, SLC12A2, ICMT, PSMC4, RRM1, TEDC1, RFC4, SUV39H1, CENPO, SMIM12, TMEM106C, SGO2, HMGA1, TOX, KPNA2, BOP1, HNRNPA2B1, DEK, DLGAP5, PKMYT1, ALYREF, TPGS2, ABCF1, ADIPOR2, ZDHHC3,
TK1, INHBA, EXO1, RAB33B, SPRY2, CCT6A, CAMK1, SSRP1, DEPDC7, GTSE1, HNRNPR, LYAR, UXT, SLC25A15, SDC4, CCND3, IKBKE, NCAM1, EHD1, DTYMK, PSMD1, CDIN1, ALDH1L2, ANLN, CENPF,
MVK, DHDDS, WNT7B, LRP3, NUP205, PCLAF, MMS22L, INAVA, UTP4, PXMP2, DNAAF5, FEN1, KIF22, INCENP, FSCN1, MCM6, INTS6, HSPA1B, HMGB3, CCNF, SELENON, SLC29A1, SRPRA, FUBP1, MAPKAP1,
RFC5, TBC1D1, KMT5A, BORA, ABCF2, MANF, GTF3A, NAP1L4, ITGB1, KIF4A, RFC3, COLGALT1, TIMM44, TIMM50, C4orf46, NR2C2AP, RPRD1B, MCM7, LRIG1, THOP1, ACTL6A, SIMC1, TRA2B, SPAG5, MSH2,
FBXO5, EEF1AKMT4, CCNH, CKS1B, ARTN, TUBB4B, PYCR2, CCDC86, IP6K1, TUBA1B, ATAD2, GINS2, FXR2, HELLS, CADM1, MRPL12, BRCA2, POLD2, KIF14, NUP155, STIP1, TRIP13, FANCI, DEPDC1, E2F2,
TUBA1C, IDH2, TUBB, ZNF367, KIF24, SGO1, CBFA2T3, TAGLN2, TUBA1A, BIVM, GBE1, HNRNPAB, DLAT, PSMG1, RAD21, CDC6, CTDSP1, PA2G4, GRB10, EIF2B3, DIAPH3, ENTPD6, IGF1R, MELK, DHCR24,
NUP188, TRAP1, TSLIG3A, ESPL1, POTEF, PODXL2, TTLL12, NAA15, THOC3, SOX4, GEMIN4, NCAPH, POLD1, MSMO1, CDCA7L, CHEK1, WEE1, MT1E, C8orf33, SMPD4, MPO, ENOPH1, PES1, KIF15, RAD54L,
TDP1, AJUBA, VARS1, CDT1, PRPF19, PTPN3, PSMD3, PUF60, RNASEH2A, DARS2, ARHGAP11A, GARS1, KIF23, GINS4, PYCR1, NASP, POLD3, CENPW, NUF2, TRIM28, CENPE, POC1A, YARS2, RAD51, SRRT,
LRRC59, CHAF1A, CENPN, CYB5A, RTEL1, MAD2L1, NOC2L, HSPBP1, NOP14, LAS1L, SLC25A5, FSTL5, PTTG1, CMSS1, RGS16, MYBL2, FAM111A, RCC1, LMBR1, RMI2, FBXO22, PAXIP1, SLC3A2, SHCBP1, MYC,
RACGAP1, URB2, H2AX, NCAPG, VDAC1, PAF1, ASF1B, PSMD11, TSHZ1, JPT2, FKBP4, NFYA, PPARD, BAZ1A, DAXX, ACOT7, GLB1L2, NEXN, ERI1, FABP5, DSN1, ATAD5, POLK, PPP2R1B, FANCA,
IFIT1, CKAP2L, CBR4, AUNIP, PLK4, APP, RANGAP1, NSD2, KIF2C, YARS1, TCOF1, CBX1, NDC80, CDK4, POLA2, INTS13, SLC27A4, CCDC34, SART3, DBN1, IQGAP3, NCAPG2, DPP3, NUDC, POLR1F,
PPY, TYMS, MT2A, BAZ1B, PGAM4, RAD51AP1, MTFP1, NIBAN1, SHOX2, KIF21B, MRPL3, PRSS12, PPM1E, SKA3, CDCA8, MUSK, MRPS34, ZNF614, MPC1, CDC20, CLTA, HSPE1, DEPDC1B, SHMT2, HMMR,
TONSL, SAPCD2, NELFCD, RRM2, AP1B1, KIAA0586, TMEM109, RANBP9, LARS2, SRSF1, CDK1, POP7, EZH2, CEP152, MRC2, YBX1, U2AF2, TFRC, TCF19, PPARG, PKP4, SKA1, CCNI, GPC1, UQCRQ,
EME1, HSPA9, NKRF, DDB1, NUP107, TOMM40, CARS1, TUBG1, USP1, DSCC1, S100A9, SLC7A5, TTK, NABP2, GINS1, PTPDC1, HASPIN, RBBP7, PDE12, TRIB3, COX17, TRMT61A, PDXP, PCNA, SLC39A3,
ELAC2, RHNO1, PRDM8, SAE1, BLM, ZGRF1, RAD51D, NBDY, RUMY2, CITED2, KIF20B, CLSPN, SET, MCM3, PRCC, RPP25, DUSP7, RBBP8, DNAJA3, HDGF, TRIM13, CCNB2, EED, TUSC1, PPP5C,
BUB1B, CHAC2, WDR1, CDCA2, CENPV, ZWINT, SUPV3L1, MTHFD2, STC2, FDPS, SMC3, TPM3, SLCO4A1, CDKAL1, KCNS3, SRSF2, CCDC18, SH3RF1, CTPS1, L3MBTL2, NCAPD2, NUP35, TOP2A, GEN1, BAG6,
CTNNAL1, RXFP1, MTHFD1L, KIF11, CWC27, BRCA1, PXDN, HSPH1, TMEM214, HSPB1, SUZ12, OIP5, RECQL4, SCD, DCTPP1, SLC43A3, FKBP5, LDHA, VAT1L, ODF2, E2F7, NUP88, INPP5J, RRS1, STMN1,
INSIG1, MCM4, GDF11, MLC1, HNRNPD, WDHD1, SEPTIN11, POLR3G, RIOK1, WDR77, CCAR2, TIMELESS, DNAJB11, SHQ1, NEIL3, SMARCA4, KIFC1, ZNF274, SOAT2, RAB8A, DUT, EIF5AL1, PSAT1, SEPHS1, CENPU,
HNRNPF, CDK2, TAF2, NRIP3, PCK2, NEK2, NCOR2, LOXHD1, PLCG1, AARS2, MT1X, ECT2, MCM8, LONP1, INTS9, BUB1, UNG, DDIT4, UBE3A, SLC1A5, CBX2, RDH10, DONSON, CKS2, HYPK,
ILF3, PLK1, BRIP1, HNRNPM, AURKA, SEH1L, MSH6, PHGDH, EIF4EBP1, SRPK1, SLCO4C1, CDC7, SKA2, DHRS9, RNF6, FARSA, REEP4, PAQR4, MTHFD1, PRMT6, MTA2, SLFN13, NUSAP1, LMNB1, RUVBL2,
CPOX, SLC38A2, H2AZ1, TTI1, SIGMAR1, OAF, CSTF3, CD109, TMPO, HADH, AHSA1, AKR1B1, ASPM, CENPM, ENO1, HAT1, TTL, CCNA2, FOXM1, MTFR2, TACR1, CCNB1, SLBP, SLC25A1, MIPEP,
CDKN2AIP, SLC38A5, RPIA, TPX2, PAICS, CRLS1, CISH, DNAJC9, ERCC6L, PRPF3, MCM5, CTCF, XBP1, RGS1, DHFR, HIRIP3, GPT2, BIRC5, PDIA4, HSPA8, ZNF714, XPO7, MEX3A, COASY, PYDC1,
DDX19A, SERBP1, CEP85, ACO2, CDCA5, FANCD2, THSD7A, PCCB, NME1, EFTUD2, SMC4

Set: GSE185519 3 V 5 GILTERITINIB HUMAN
Study: GSE185519
